Gene set: GSE258991 5 V 4 ENZALUTAMIDE HUMAN
Species: Homo sapiens
Database: Enrichr library RummaGEO DrugPerturbations 2025
Study: GSE258991
Set type: genes differentially expressed after treatment with a drug or compound
Resource: https://rummageo.com/

Up-regulated or higher (705):
ABCA12, ACADM, ACAP2, ACOT1, ACSL1, ACTA2, ACTG1, ADAM10, ADGRL1, ADRA2A, AFF4, AGBL3, AGPS, AGXT, AIDA, AIMP1, AK3, AKR1B10, AKT1S1, ALDOC, ALG3, ALOX15, AMIGO1, ANKRD12, ANO10,
APEX1, APTX, ARB2A, ARHGAP45, ARHGAP6, ARL16, ARL3, ARPC3, ARRDC3, ASPHD1, ATP1B1, ATP1B3, ATP5F1A, ATP5IF1, ATP5MF-PTCD1, ATP5PD, ATP5PF, ATP6AP1, ATP6V0E1, ATP6V1D, ATP6V1E1, ATP6V1F, ATP6V1H, AZGP1, B2M,
BAX, BBIP1, BCKDK, BET1, BEX2, BEX3, BEX5, BHLHA15, BNIP3, BOK, BPNT1, BTG1, BTG2, C12orf57, C14orf119, C17orf58, C18orf32, C19orf53, C1orf21, C5orf15, C6orf89, C9orf85, CALD1, CALM2, CAMK2D,
CAMLG, CANX, CAPN2, CAPZA1, CASZ1, CBY1, CCDC183, CCDC51, CCDC57, CCDC71, CCDC78, CCDC80, CCNG2, CCPG1, CD163L1, CD27, CD63, CD68, CD99L2, CDIP1, CDK11B, CDYL2, CEBPA, CEPT1, CERS4,
CETN2, CETN3, CFDP1, CHMP2A, CHMP2B, CHMP5, CHPT1, CHST15, CIB1, CIRSR, CISD1, CITED2, CKB, CLCN3, CLDN7, CLDND2, CLEC11A, CLTA, CMC1, CMC2, CMPK1, CMSS1, CNIH1, CNOT8, COA5,
COA8, COMMD6, COQ4, COX5A, COX6C, COX7B, CPTP, CRACR2B, CRIP2, CRYL1, CSNK2B, CSTB, CTBS, CTSF, CTSH, CUTA, CYB5A, CYB5R3, CYCS, CYLD, CYREN, DBI, DBNDD2, DCAF5, DCTD,
DDIT4, DDOST, DDRGK1, DDTL, DECR1, DELE1, DEMA1, DERL2, DIO3, DMAC1, DNAJB12, DNAJB2, DNAJB5, DNAJB9, DNAJC15, DNASE2B, DNPEP, DPCD, DPM3, DRAM2, DSTN, DUSP4, DYNLT2B, ECPAS, EEF1A1,
EEF1A2, EEF1B2, EFCC1, EFNA3, EGFR, EGR3, EIF3D, EIF3E, EIF4EBP3, ELAVL2, ELOC, EML2, ENO1, ENSA, ENY2, EPHX1, ERGIC3, F12, FAH, FAM107B, FAM174B, FAM177B, FAM47E-STBD1, FAM50A, FAM8A1,
FGF13, FHIT, FKBP3, FN1, FN3K, FTH1, FXR1, FXYD3, FYTTD1, GAA, GABPA, GADD45A, GAGE12F, GAGE13, GAGE2A, GALNT18, GALNT3, GASK1B, GCLM, GDE1, GDF15, GDF9, GDPD1, GFER, GFM2,
GLYATL2, GLYATL3, GNG12, GNPDA1, GNPDA2, GOLIM4, GPC6, GPNMB, GPRIN2, GPX1, GPX4, GPX8, GRHL2, GRINA, GTF2H2C, GTF2IRD2B, GTF3A, GUK1, HADHA, HBQ1, HEXA, HINT3, HLA-A, HLA-B, HLA-C,
HLA-E, HM13, HMGCL, HMOX1, HNRNPC, HNRNPH3, HOXA10, HSPB1, HSPE1, IER3IP1, IER5L, IFT20, IGFBP3, IMMP2L, IRF6, ISG20, ITPRID2, JKAMP, JTB, JUP, KCNN2, KDM4B, KLF10, KLK2, KLK4,
KRT10, KRTCAP2, LAMC1, LASP1, LDHA, LIMCH1, LITAF, LMNB2, LMO4, LOC102724023, LOC112694756, LPCAT3, LPCAT4, LRP10, LSM6, LY96, LYRM1, LYSMD2, MAGEA3, MAGED1, MANBA, MANEA, MANF, MAOA, MAPK13,
MARCHF11, MBNL1, MCFD2, MCRIP2, MCTS1, MED12, MED30, MED7, MED9, MEF2D, METAP2, METTL26, MFSD1, MGMT, MICB, MID1IP1, MINDY4, MKNK2, MKRN2, MLF1, MLST8, MMAA, MMP12, MOAP1, MOGAT1,
MORF4L1, MPHOSPH8, MPST, MRFAP1, MRPL12, MRPL17, MRPL30, MRPL34, MRPL43, MRPL57, MRPS11, MRPS16, MRPS17, MRPS23, MRPS26, MRPS33, MRPS34, MRPS6, MSX2, MTA1, MTARC1, MTLN, MTRFR, MXI1, MXRA8,
MYADM, MYC, NAA20, NAA60, NACA, NAMPT, NANOS3, NAPSA, NBDY, NCOA3, NDUFA10, NDUFA7, NDUFAF2, NDUFAF3, NDUFAF6, NDUFB1, NDUFB10, NDUFB8, NDUFB9, NDUFC2-KCTD14, NDUFS1, NDUFS5, NDUFS6, NDUFV2, NECAB3,
NGRN, NHP2, NHSL3, NICN1, NIPSNAP3A, NMRK1, NOB1, NOL8, NOP10, NOP53, NOSIP, NOVA1, NPC1, NPDC1, NRXN3, NSA2, NSMCE1, NTNG2, NUCB2, NUDT19, NUDT2, OAT, OCIAD1, OCIAD2, ORMDL3,
OST4, OTULINL, OXLD1, P3H4, PAIP2, PCED1A, PCK2, PDCD10, PFDN2, PFDN5, PFKP, PGK1, PHLDA2, PHPT1, PHYH, PIERCE2, PIGP, PIGR, PIK3IP1, PIK3R1, PIN4, PITRM1, PKHD1L1, PLEKHF1, PLEKHH3,
PLEKHJ1, PLOD1, PLS1, PNPLA2, PNPLA4, PNPLA8, POLD4, POLR1D, POLR2H, POLR2J, POLR2K, POMGNT1, POMP, PON2, PPARG, PPCS, PPIB, PPIC, PPIL3, PPP1R35, PRDX4, PRELID3B, PRKACB, PRKAR1A, PRKCSH,
PRMT9, PRR15L, PSME1, PSMG4, PTDSS2, PTGR1, PTPMT1, R3HDM2, RABAC1, RACK1, RAD23B, RASAL3, RBIS, RBM24, RCN1, RFXANK, RGS10, RGS18, RHOC, RINL, RMP24, RNASEH2A, RNASEK, RNF103-CHMP3, RNF11,
RNF113A, RNF13, RNF43, RPL10A, RPL11, RPL12, RPL13A, RPL14, RPL18A, RPL19, RPL21, RPL22, RPL22L1, RPL23, RPL27, RPL27A, RPL3, RPL31, RPL32, RPL34, RPL35, RPL35A, RPL36A, RPL36AL, RPL37,
RPL38, RPL39, RPL4, RPL7, RPL8, RPLP2, RPS10-NUDT3, RPS11, RPS12, RPS13, RPS14, RPS15, RPS15A, RPS18, RPS21, RPS23, RPS24, RPS27L, RPS3A, RPS6, RPSA, RRAGA, RSBN1, RSL24D1, RWDD2B,
RWDD3, RXRA, S1PR3, SCAMP3, SCAMP5, SCARB2, SCD, SDC4, SDCBP2, SDHAF4, SEC11A, SEC11C, SEC22B, SEC61B, SEC61G, SEC62, SELENOM, SEMA3C, SEMA4D, SERF1A, SERF1B, SERINC2, SERP1, SERPINB7, SERPINI1,
SESN3, SF3B5, SFXN4, SGK3, SH3GLB1, SHISA4, SHROOM3, SIL1, SLC17A4, SLC25A1, SLC25A5, SLC25A6, SLC27A5, SLC33A1, SLC35F2, SLC36A1, SLC38A9, SLC39A10, SLC39A9, SLC67A1, SLC9A1, SLPI, SMCO4, SMIM11, SMIM7,
SMPDL3A, SPAG7, SPCS1, SQSTM1, SRD5A3, SRP14, SRPRA, SSR4, ST8SIA4, STAG2, STBD1, STEAP1, STEAP1B, STMP1, STX8, SULT1A1, SUMF1, SUMO1, SWI5, SYBU, SYCP2, SYF2, SYT4, TAF13, TARS1,
TBCA, TBL1XR1, TBL2, TBPL1, TCEA2, TCEAL4, TCEAL6, TCEAL8, TCEAL9, TESK2, TGOLN2, THAP4, THYN1, TIMM21, TIMM9, TJP1, TK2, TKT, TLE1, TLE6, TM2D1, TMBIM1, TMED3, TMED4, TMED5,
TMED9, TMEM141, TMEM150A, TMEM184C, TMEM219, TMEM230, TMEM256, TMEM52, TMEM74B, TMPRSS2, TMX2, TNFSF12, TNFSF13, TOB1, TOMM6, TOMM7, TOP1MT, TPT1, TRAF7, TREX1, TRIB2, TRIQK, TRNT1, TRPV6, TSC22D1,
TSC22D3, TSEN34, TSPAN6, TSTD1, TTC17, TTC3, TTC33, TTLL1, TUBG2, TUFM, TXNDC17, UBA52, UBB, UBE2D4, UBE2J2, UBE2K, UBE2L3, UBE2W, UBTD1, UNC13C, UQCC6, UQCRB, UQCRH, USP54, VAMP2,
VCF1, VDAC1, VDAC2, VGF, VGLL4, VSTM2A, WDR24, WIPI1, XPNPEP3, YBX1, YPEL2, YPEL3, YWHAZ, ZBED11, ZC3H6, ZCCHC17, ZCCHC9, ZFAND3, ZFAND6, ZFP36L1, ZFPL1, ZFTRAF1, ZMAT3, ZMYND12, ZNF581,
ZNF585A, ZNF595, ZNF706, ZNHIT1, ZYX

Down-regulated or lower (554):
XPO1, NCAPG, LSM1, CENPA, N4BP1, SPOPL, DDC, MCM4, CHDH, UGT2B17, WDHD1, CNTLN, CORO2A, TCF20, IQGAP2, GMPS, HNRNPL, AKAP11, PUF60, SAMD1, TMEM79, CLPB, DEPDC1, EIF1AY, FIGN,
ZNF85, ESYT1, HDAC2, CUL3, HOOK3, HDHD5, SH3D19, CPSF3, INPPL1, PRPF8, KMT2D, EPRS1, ADAM9, CEP131, FAF2, LYPLA2, CLDN23, ZNF121, MPV17, TARDBP, MSH2, GJD3, OTUD7B, PLIN4, RALGAPB,
RBM14-RBM4, EEF1E1, NBPF1, MARCKS, NUS1, ADGRG6, ZNF124, NLGN4Y, RNASEH1, ZZEF1, DDIAS, RSBN1L, NHERF2, DDX3Y, UBQLN2, PTPRS, SRSF2, UAP1, PPP3CC, ATP1A4, MMP16, PARP1, RNF8, TSPAN12, SRMS,
H2AC4, PURA, MRPL18, ORC3, PEBP1, TP53BP2, IKBKE, RPL23A, SOX4, ANAPC5, RBBP7, CREBBP, RAB21, ATP5MC3, TULP4, BRIX1, ZNF354C, MYH9, KDM1A, TMCC1, TBC1D1, PGRMC2, ZNF638, ZNF737, MARS1,
PRPF31, PRELID1, ZNF513, EHBP1, ARHGEF18, PDE10A, DDX55, LBR, PWP2, RASSF3, CTNNB1, SLAIN1, KCNJ3, SACK1D, UHRF1, HIF1A, IRGQ, FOXJ2, WTAP, PCDH20, SORBS3, KLF15, G2E3, DPP3, PIMREG,
DENND1A, NUP188, CBX6, NACC1, ZDHHC2, ST6GALNAC1, TRDN, H2AC6, BRD4, GRIK5, KCNH8, ELOVL7, WIPI2, MED13L, SNRNP40, TACC1, ARHGEF12, ECT2, BAG6, ILF2, PERP, SVIP, MYB, PIP5K1A, H2AC11,
ABCC4, DSEL, PPP1R14B, CPNE3, MMS22L, H2BC14, LMNB1, LAMA1, DNAJC2, MSH6, MCM3, CAMKK2, SMAD4, MAP1B, RPAP1, ADAR, ADD3, WDR76, CDC42BPA, HIPK3, OSBPL8, IKBKB, LMNB2, ALYREF, FYRD1,
MFSD2A, ZNF66, NUAK2, SDE2, PCDH7, VRK1, FLVCR1, LDHB, H3C13, PHLDB1, MCCC2, TLL1, CHAC2, TAC4, BRCA1, DAG1, CTPS2, SLC44A2, FARP2, ZPLD1, YBX3, SPNS1, NSUN2, CYB5B, TCF12,
ITGB1BP1, FUS, MCM6, RAD51AP1, DHCR24, MYBL2, TAF1A, APOD, RHOU, ATAD2B, H3C7, RNPEP, H4C15, CEBPZ, TONSL, PLIN3, SENP3, ZNF649, MYO1E, MED16, SPAST, POMK, ARID4B, EPHA7, RFWD3,
BIRC6, PPM1D, BLTP2, CNNM4, CPT1A, NRIP1, BCR, MMP1, CPSF6, TMEFF2, CDK2AP1, OPN3, LPAR3, KIF18A, IGF2R, ERRFI1, ANAPC2, HAPSTR1, ARHGEF1, MON2, CDK12, HMGCR, ENDOD1, SH3BP2, DLG1,
PA2G4, FANCG, COTL1, SLC29A1, GRWD1, ATG4D, CEP128, FANCA, MED27, GGA2, TRIP12, TANC1, FADS2, ZNF718, SFT2D2, STAT1, SLC30A4, DENND6A, C19orf81, RPS6KA3, CDC6, PITPNB, UGT2B28, NCOA1, MAF,
ACACB, NFIB, UBP1, CSKMT, DHFR, ARHGAP21, HTRA2, HDX, ZNF100, XPR1, EML5, IFRD2, GUCY1B1, ZNF648, CDCA2, VKORC1L1, ZWINT, TMEM160, GSR, CNTN5, LRIF1, GUCY1A1, SKA3, NR2F2, SRRT,
PEX10, CCNA2, CDAN1, EPB41L4B, PLCB3, EHMT2, PLK4, SLIRP, MAGI1, TUBGCP4, RIPOR2, STIP1, MEIS1, RPS6KB2, KHSRP, PPP1CA, PANX1, TMPO, ELOVL6, OGFR, MRPL41, CNTNAP3B, SNX19, FARSA, NUP98,
ESRP2, ASF1A, SVIL, UGT2B7, CMAS, HDGFL3, SNX4, BAHCC1, SF3A2, BLVRA, DIAPH3, DNAJC9, H2AC14, NCAM2, SIPA1L1, KIFBP, FRMD5, SEMA6A, SLC45A3, CCNYL1, STK39, ZNF302, GTF3C2, PRRC2C, NRAS,
H1-5, RRM2, PCNX4, UGT2B15, IGF1, STEAP2, DDX10, CBLN2, ZC3H18, GINS2, CCT5, MLEC, RGPD5, MARVELD1, GRB10, ADGRF3, OXSR1, KIAA0825, ASPM, CDK4, NCALD, UBA1, GSE1, BCHE, EFNA5,
LRIG1, CHMP7, PTGFR, POGK, PLPP5, FBXL6, EPHA3, PLXNB2, NUP93, MTOR, MYCBP2, MCM5, HNRNPU, CERT1, RNASEH2C, KMT2A, SIN3A, KIF20B, MDM4, E2F6, TROAP, RSL1D1, PTPN18, ATP2B1, ASH2L,
MTCL2, SLITRK3, RANBP2, UBR2, FYCO1, KDM2A, TPX2, FEN1, ZNF749, F5, GPR161, SENP6, PDE12, DIMT1, GEMIN5, ZFY, PRR14L, MSTO1, ARHGEF11, SYNC, GSK3A, ULBP3, GPS1, RYK, BCCIP,
EPHA2, PSD3, UGT2B4, PPM1G, LAD1, SDHB, ZNF639, SMURF2, TPR, OGFOD1, ZBTB39, MPRIP, SEPHS2, SLC38A10, NEFL, TAX1BP3, KIF20A, CDC25A, CDC42BPB, ZDHHC5, H2BC11, EIF4EBP1, PUS7, HAUS5, MRPL19,
RBM3, KIF14, NCOA6, HIPK2, PTPRF, TMSB10, METTL13, TBL1Y, UTP6, NF2, EML4, MTMR1, NAE1, AMMECR1, CDK2, GALNT15, ADARB2, VCY1B, TCTN2, PAQR9, TAOK3, MCRS1, REEP4, SAE1, PSRC1,
ZNF26, ZNF146, GNAI3, TRPS1, CHD1, UTP20, MFHAS1, ARF6, SPON2, ST3GAL1, DBNDD1, UGT8, RALYL, VTA1, MBTD1, ARTN, PPP4C, EIF2AK2, FIGNL1, CCDC74B, DOLK, EMB, ADAM15, IGF2BP3, NBEAL2,
TIMCC, TLE3, FAM241A, PHOSPHO2, TBC1D4, SCCPDH, MTA2, RAB33B, DTL, ASPH, DDX49, THRB, RAD51, SF3B4, NR2F1, CCNC, NOP2, NOL6, ARG2, EXOSC10, DHDDS, ASRGL1, TESC, EIF4G2, GTF2H3,
TIA1, WDR54, USP39, DPYSL5, FMR1, PROSER2, MAP4K4, H2BC4, ETF1, SELENOI, DENND4B, LIMS1, PRSS16, LCLAT1, UTY, H1-6, SMARCC1, NOL3, RNF168, CHKB, OGFRL1, AADAT, MCM7, ATRAID, SDHA,
CCAR2, TOP3A, GLUL, TELO2
